Organism: Mus musculus
Source: Enrichr library RummaGEO DrugPerturbations 2025
Set type: genes differentially expressed after treatment with a drug or compound
Resource: https://rummageo.com/

Up-regulated or higher (108):
- Myot (myotilin)
- Dhrs7c (dehydrogenase/reductase 7C)
- Htra1 (HtrA serine peptidase 1)
- Ca3 (carbonic anhydrase 3)
- Pdcd1lg2 (programmed cell death 1 ligand 2)
- Dppa2 (developmental pluripotency associated 2)
- Txndc16 (thioredoxin domain containing 16)
- Tnnc2 (troponin C2, fast)
- Jchain (immunoglobulin joining chain)
- Sorcs3 (sortilin-related VPS10 domain containing receptor 3)
- Spp1 (secreted phosphoprotein 1)
- Enpp2 (ectonucleotide pyrophosphatase/phosphodiesterase 2)
- Gpnmb (glycoprotein (transmembrane) nmb)
- Oxct1 (3-oxoacid CoA transferase 1)
- C6 (complement component 6)
- Cxcl12 (C-X-C motif chemokine ligand 12)
- Dync1i1 (dynein cytoplasmic 1 intermediate chain 1)
- Cfap69 (cilia and flagella associated protein 69)
- Casq1 (calsequestrin 1)
- Sirpa (signal-regulatory protein alpha)
- Capsl (calcyphosine-like)
- Timp2 (tissue inhibitor of metalloproteinase 2)
- Bbs7 (Bardet-Biedl syndrome 7)
- Cd5l (CD5 antigen-like)
- Hcar2 (hydroxycarboxylic acid receptor 2)
- Nrxn1 (neurexin I)
- Fgf9 (fibroblast growth factor 9)
- Ckm (creatine kinase, muscle)
- Mmp12 (matrix metallopeptidase 12)
- Trat1 (T cell receptor associated transmembrane adaptor 1)
- Cd4 (CD4 antigen)
- Hmgn3 (high mobility group nucleosomal binding domain 3)
- Marco (macrophage receptor with collagenous structure)
- Myoz1 (myozenin 1)
- Scn4b (sodium channel, type IV, beta)
- Steap3 (STEAP family member 3)
- Ankrd55 (ankyrin repeat domain 55)
- Tenm3 (teneurin transmembrane protein 3)
- Sspn (sarcospan)
- Pvrig (poliovirus receptor related immunoglobulin domain containing)
- Rpl5 (ribosomal protein L5)
- Zcchc12 (zinc finger, CCHC domain containing 12)
- Tarm1 (T cell-interacting, activating receptor on myeloid cells 1)
- Prr15 (proline rich 15)
- Kcnj10 (potassium inwardly-rectifying channel, subfamily J, member 10)
- Atp2a1 (ATPase, Ca++ transporting, cardiac muscle, fast twitch 1)
- Slc2a4 (solute carrier family 2 (facilitated glucose transporter), member 4)
- Rasgrp3 (RAS, guanyl releasing protein 3)
- Cd38 (CD38 antigen)
- Rtl3 (retrotransposon Gag like 3)
- Nedd9 (neural precursor cell expressed, developmentally down-regulated gene 9)
- Hcrtr2 (hypocretin (orexin) receptor 2)
- Calb1 (calbindin 1)
- Pkd2l1 (polycystic kidney disease 2-like 1)
- Igf1 (insulin-like growth factor 1)
- Polr3gl (polymerase (RNA) III (DNA directed) polypeptide G like)
- Borcs5 (BLOC-1 related complex subunit 5)
- Klhl32 (kelch-like 32)
- St6gal1 (beta galactoside alpha 2,6 sialyltransferase 1)
- Dcun1d3 (defective in cullin neddylation 1 domain containing 3)
- Cops3 (COP9 signalosome subunit 3)
- Chn2 (chimerin 2)
- Csf2 (colony stimulating factor 2 (granulocyte-macrophage))
- SLX1A
- Hapln1 (hyaluronan and proteoglycan link protein 1)
- Cbln2 (cerebellin 2 precursor protein)
- Cdkn2c (cyclin dependent kinase inhibitor 2C)
- Cd7 (CD7 antigen)
- Gpr18 (G protein-coupled receptor 18)
- Pvalb (parvalbumin)
- Ccdc148 (coiled-coil domain containing 148)
- Ncald (neurocalcin delta)
- Sema3a (sema domain, immunoglobulin domain (Ig), short basic domain, secreted, (semaphorin) 3A)
- Lrguk (leucine-rich repeats and guanylate kinase domain containing)
- Sla2 (Src-like-adaptor 2)
- Neu2 (neuraminidase 2)
- F13a1 (coagulation factor XIII, A1 subunit)
- Exoc6b (exocyst complex component 6B)
- Pitpnc1 (phosphatidylinositol transfer protein, cytoplasmic 1)
- Ckmt2 (creatine kinase, mitochondrial 2)
- Vill (villin-like)
- Dusp23 (dual specificity phosphatase 23)
- Atp6v0d2 (ATPase, H+ transporting, lysosomal V0 subunit D2)
- Kcnj15 (potassium inwardly-rectifying channel, subfamily J, member 15)
- Myh4 (myosin, heavy polypeptide 4, skeletal muscle)
- Gimap4 (GTPase, IMAP family member 4)
- Myl1 (myosin, light polypeptide 1)
- Slc9b1 (solute carrier family 9, subfamily B (NHA1, cation proton antiporter 1), member 1)
- Rpl3l (ribosomal protein L3-like)
- Hacd1 (3-hydroxyacyl-CoA dehydratase 1)
- Pi16 (peptidase inhibitor 16)
- Glp1r (glucagon-like peptide 1 receptor)
- Tg (thyroglobulin)
- Faf1 (Fas-associated factor 1)
- Rhobtb3 (Rho-related BTB domain containing 3)
- Slc66a3 (solute carrier family 66 member 3)
- Mstn (myostatin)
- Brinp2 (bone morphogenic protein/retinoic acid inducible neural-specific 2)
- Tcap (titin-cap)
- Robo2 (roundabout guidance receptor 2)
- Myl2 (myosin, light polypeptide 2, regulatory, cardiac, slow)
- Nanos1 (nanos C2HC-type zinc finger 1)
- Shh (sonic hedgehog signaling molecule)
- Bhlhe41 (basic helix-loop-helix family, member e41)
- Ano5 (anoctamin 5)
- Epb41l3 (erythrocyte membrane protein band 4.1 like 3)
- Dnajc3 (DnaJ heat shock protein family (Hsp40) member C3)
- Lrp2bp (Lrp2 binding protein)

Down-regulated or lower (105):
Acp3, Acy1, Afap1l1, Amfr, Ankef1, Ankrd28, Arfgef3, Armc12, Armh3, Btd, C1rl, Calr, Calu, Capn7, Ccdc13, Cdk2, Cdr2, Cep72, Chaf1b, Chst13, Cibar2, Cnksr1, Cs, Dgat2, Dnah9,
Eaf1, Emp2, Engase, Esyt3, Fam20a, Fbxo17, Gjd3, Glce, Gtf2ird1, H2ac25, Hoxa10, Hspa12b, Htr3b, Ifnlr1, Ift122, Igf2, Il36b, Isl2, Ism2, Itga7, Itk, Itm2c, Klc4, Klf17, Lnx1,
Lpo, Maged1, Mef2b, Mettl6, Mogat2, Mpped1, Mrgpre, Nfxl1, Nkx6-3, Npr2, Nutm1, Nxpe4, Otof, Parvg, pc, Pheta1, Phlda1, Piwil2, Pkp2, Plaur, Plcd3, Prcd, Prrt4, Rasgrf2, Rhbg,
Rnase1, Rnf128, Rnf187, Rnf41, Rragd, Samd14, Scarb1, Scml2, Sec23a, Sfxn2, Sgca, Slc25a30, Slc26a7, Slc44a4, Slc5a1, Slc6a13, SLCO1B3, Sowahb, Tent5c, Thrb, Tmc4, Tmem263, Tmem45a, Tmem59l, Treml2,
Ttc9, Ttll9, Tuft1, Zbtb46, Zfp879

Set: GSE171837 1 V 2 BORTEZOMIB MOUSE
Study: GSE171837
